Gene list: hepatocellular carcinoma DOID-684 human GSE60502 sample 656
Species: Homo sapiens
Database: Enrichr library Disease Perturbations from GEO
Study: GSE60502
Set type: genes differentially expressed in disease samples or models against controls
Resource: http://www.ncbi.nlm.nih.gov/geo/

Up-regulated or higher (283):
TAPBP GBA1LP ATP1A3 RNF144A CPD INHBA ARRB2 EEF1A2 MYBL2 RGCC PPIH FABP5 ZNRD2 AURKA TPM1 FER EZH2 MEP1A COL11A1 NEK2 SULF1 NSD2 PLK4 CHL1 EXOC3
UBE2M NDC80 TTK SLC75A1 EMCN EXOC5 TOP2A CGREF1 ESM1 PAK1 STMN2 AFP PIN1 NABP2 MDK VNN2 IRAK1 TPM4 PDGFRL CHEK1 SFRP4 MAP3K13 CCL25 TWSG1 NUP155
FAP RPS4XP6 AAAS ZWILCH ARHGAP4 TOP6BL SLC2A8 ABT1 TM4SF20 MUC13 CUL9 TIE1 GRINA MAGEA4 ITGA6 RAB4B PDZK1IP1 CBX8 ENAH ASRGL1 DKK1 DRC8 AKR1B10 ACKR1 MFSD12
CENPN ING1 ACE GRIN2D IHH KIF14 ENTREP3 COL1A2 XK KIF23 COL4A2 GCNT3 RARRES1 STIP1 COL4A1 SERPINH1 WHRN COL15A1 BAX MAD2L1 ACSL4 HMMR RTL8A RACGAP1 SMYD3
GINS2 CRIPTO3 FABP4 CDKN2C E2F8 LAPTM4B HELLS CATSPERG TUBG1 PLEKHS1 GMNN GOLPH3L LCE2B SP1 SAC3D1 PLXNC1 POU1F1 SPDL1 VWF JPH3 MCM4 FOXM1 ANO2 NUDT1 AMDHD2
TCFL5 TRHDE RGS5 PTTG3P FANCG CENPM S100P GPR88 CDCA3 PBK CCNB1 BLMH TAX1BP3 PAFAH1B3 ELN CILK1 CDK1 LOC157562 SULT1C2 FZD2 ZDHHC14 COL5A2 TACC3 PYGM ECT2
ZNF74 SPINK1 ROBO1 TMOD3 TPX2 CCNE2 DUOX2 KRI1 RAMP2 PLVAP SHARPIN ZBED8 SRGAP2 ARL17A APBA3 SPP1 GABRE CDKN3 EMC9 KIF20A ITGAX H2AC11 PRR16 SV2B MYF5
NTM LCN2 SEPTIN8 AKIP1 SUSD4 CCL18 CDC45 TRAF2 SOAT2 COL10A1 NDUFA7 HSPB1 STK39 COL5A3 KLHL23 RRM2 DCLRE1B KIF11 CDK5 GPSM2 PRAF2 PRC1 USP39 JHY GATA1
PLCB1 FIRRM OGN CDC20 KIF4A CRLF1 TMEM106C ADAM15 FGF21 TMEM121 GSDMD SCGN LAMA3 H2BC17 CEP55 GDNF LTC4S INAVA MLLT11 CCNB2 RASA4CP NELFE ANO10 SERPINI1 ZNF165
NCAPG RPL39L PLPP2 ACD AGPAT4 BIRC5 RCN2 FAM124B LRP12 RBM34 PRR7 MATN3 CLGN MCM2 ZNF157 ASNS MNAT1 TP53I3 MGAM GINS1 UBD GJA1 HJURP LPL COMP
CNN1 RRAGD PES1 MCM5 PYGB GASK1B SLC52A2 DTL NUSAP1 PCSK1N ASPM BTBD2 PTGFR MLST8 JPT1 CPE LYZL6 NINJ2 YKT6 CCNE1 CLDN15 MELK FANCF THY1 FBN1
BUB1B GPC3 DPP3 PARPBP LOC81691 FKBP11 MXD1 LY6G6E

Down-regulated or lower (317):
ABCA8, ACAA1, ACADL, ACSM5, ADGRG6, ADH1A, ADH1B, ADH1C, ADH6, ADRA1A, AFM, AGTR1, AKR1D1, ALDH1A3, ALLC, ANGPTL7, ANK3, APOA4, APOF, AQP7, B3GAT1, BATF, BBOX1, BCHE, BDH2,
BHMT, BMP5, C1orf21, C21orf91, C6, C7, C8A, C9, CBLC, CCDC144A, CCDC198, CCK, CCL14, CCL19, CCL2, CCR1, CD14, CD160, CD1D, CD302, CD5L, CDA, CDC37L1, CDH19, CDHR2,
CETP, CFD, CFP, CLCA3P, CLCA4, CLEC1B, CLEC3B, CLEC4M, CMA1, CMKLR2, CNPY3, COLEC10, COLEC11, CORIN, CPEB3, CRHBP, CTH, CXCL12, CXCL13, CXCL14, CXCR2, CYAT1, CYP1A1, CYP1A2, CYP26A1,
CYP2A6, CYP2A7, CYP2B6, CYP2B7P, CYP2C19, CYP2C9, CYP2E1, CYP2J2, CYP39A1, CYP3A4, CYP3A43, CYP4A22, DBH, DCN, DCXR, DDX19B, DDX6, DIRAS3, DNALI1, DNASE1L3, DOCK2, DPT, DUSP6, DUX4L8, ECM1,
EGR1, EHD3, ENO3, EPHA2, EPYC, ETFDH, F11, F3, FAM13A, FAM182A, FBP1, FCGR2B, FCN2, FCN3, FMO3, FNDC4, FOLH1B, FOS, FOSB, FRMPD4, FXYD2, GABARAPL3, GABRB3, GBA3, GCGR,
GCKR, GFI1B, GHSR, GLS2, GLYAT, GMIP, GNMT, GPA33, GPD1, GPM6A, GPR6, GRAMD1C, GSPT2, GSTA3, GSTZ1, GYS2, GZMH, HAMP, HAND2-AS1, HBA1, HBB, HBG2, HGFAC, HPD, HSD11B1,
ID1, ID3, IFIT1, IGF2, IGFALS, IGFBP3, IGHG1, IGHG3, IGHV4-31, IGHV4-59, IGK, IGKC, IGKV1OR2-108, IGKV4-1, IGLC7, IGLV1-44, IL13RA2, IL18RAP, IL1RAP, JCHAIN, KBTBD11, KCNAB1, KCNH1, KCNJ16, KCNN2,
KDM8, KIAA0087, KLHL36, KLKB1, KLRC1, KMO, KNL1, LAG3, LCAT, LECT2, LENEP, LGSN, LINC00652, LMAN1L, LOC100133862, LOC100505584, LOC100507397, LOC101926913, LOC1720, LONP2, LPA, LST1, LUM, LY6E, LYVE1,
MAN1C1, MARCO, MAT1A, MEFV, MME, MMRN1, MOGAT2, MPC1, MS4A5, MS4A6A, MT1E, MT1F, MT1G, MT1H, MT1HL1, MT1M, MT1X, MTTP, MYBPC2, MYC, MYH7, NAALAD2, NAT2, NCF1C, NGFR,
NKG7, NLRP2, NNMT, NPC1L1, NPHS2, NPY1R, NSUN6, NTF3, NXF3, OAT, OLFML3, OR1E1, P2RX5, P2RY13, P3H2, PACSIN3, PAMR1, PBLD, PDGFRA, PHGDH, PHLDA1, PLAC8, PLEK2, PLIN1, POU3F2,
PPL, PRAMEF10, PRG4, PROC, PROM1, PRSS53, PTENP1, PTGS2, PTH1R, PTPN13, PVALB, RAG1, RBP1, RDH16, RDH5, RELN, RETREG1, RFPL1S, RND3, RPE65, SCUBE3, SDC3, SERPINA4, SERPINF2, SFRP5,
SHBG, SIGLEC1, SLC13A2, SLC16A4, SLC22A1, SLC25A37, SLCO1B3, SNRPN, SPANXB1, SPATA6L, SPP2, SRD5A2, SRPX, SSX7, STAB2, STARD5, STATH, STEAP4, SYNE1, TARP, TCF21, TCIM, TDO2, TENM1, TFPI2,
TJP2, TNFRSF11B, TNFSF14, TNNI3K, TNXA, TRBC1, TRDN, TREH, VIPR1, VNN1, WFDC1, XKRY, ZC2HC1C, ZG16, ZGPAT, ZNF155, ZNF750
